Set: BRD-K90697694
Species: Homo sapiens
Database: Harmonizome dataset LINCS L1000 CMAP Chemical Perturbation Consensus Signatures
Set type: small molecule perturbation
Association: gene-small molecule associations by differential expression of gene following small molecule perturbation
Measurement: gene expression by L1000 assay

Increased expression (298):
TIAM1, CASP10, TRMT9B, ABCC5, CASP7, CEP57, CD40, PPARG, PPARA, TECTA, FCGR2A, TBXAS1, SLC6A20, DIPK1A, BID, FGF4, TFAP2C, ITGB6, HSD17B11, MICU1, RHEBP1, SSBP2, FCGR2B, GNA15, CFTR,
FBP1, CDH16, MAPKAPK2, DUOX2, GJA5, SLCO2A1, LIN7A, MDH2, ARHGAP6, VDAC2, REG3A, CCN6, CLTA, GRB10, ID4, DEFB1, MMP24, TTC9, NOS2, CITED1, DMBT1, PTGFR, RAP2C, POLR1D, SCAMP5,
RAB15, NR2C1, FAM13A, ARHGEF3, SLC46A3, IARS2, PRDM11, GPC4, ARHGEF28, EIF3D, SPON2, NCF4, IL16, DOK2, SPIN2A, CPA2, TAS2R1, SPINK4, LILRB2, IL23A, NACAD, AMH, LARP4, PCDHGA9, PLA2G2A,
ABCA8, LYZ, EIF6, RPAP3, RAB26, B3GNT4, CRYAB, REXO2, DPP4, MAML3, PRLH, WNT5A, NRSN2, CYP1A1, FCER1A, RNF144A, DHRS7, TSPAN15, TFF1, APOBEC1, PNLIP, SCTR, TPST2, ELF3, MMP7,
MMP3, CTNNBL1, PLEKHJ1, FAM153A, SIGIRR, LST1, NCOA4, HCRTR2, MOCS1, CLCNKB, RPS25, RPL19, CUZD1, FGF9, HEXB, RRS1, AMPD1, BTG2, CCR1, GCNT3, P4HTM, FOXI1, C1orf115, CCT6A, STK3,
CLDN4, CELA2B, RHBG, ARHGEF12, POU3F1, OR7E14P, KIAA1614, SMAGP, ICAM2, MAPKAPK5, SURF1, CX3CL1, PINK1, B3GALT5, DEPP1, GIMAP5, ARFGEF1, ZNF12, TGM4, TSPAN9, L1TD1, IL12RB2, GPD1L, KLF2, CABP2,
MRPS2, TADA2A, HNF4A, RNF130, ATP6V0A4, PLIN2, PLBD1, SUN1, CTRL, FABP4, GORASP1, RRAGA, TNF, ZNF384, CCL13, CBX7, REG1A, MERTK, CCNP, SSX7, PDZK1IP1, WIPI2, CPA1, ADAMTS1, SLC39A8,
DIO3, CTRB2, LY96, SULT1C2, EPS8, PANX1, DMXL2, ST3GAL4, AMD1, DNAAF5, PRUNE2, ZNF835, GIMAP6, AGR2, MAN1C1, PCK1, NUP85, BIN2, ARHGEF6, IL24, PLEKHA6, DPEP1, GDF3, PLEKHG3, GMFG,
PAEP, CACNA1H, SAA3P, KL, SNED1, MCCC1, SLC30A4, PLCG2, REG1B, PNLIPRP1, PPY2P, AOC4P, PIEZO1, RNF122, H2BC14, MAGEA8, SLC5A1, THBS4, STS, TSHZ2, GPRC5B, SLC7A8, CDX1, OPRD1, LILRA2,
P2RY6, LAPTM4B, PSMD1, ATP12A, C5AR1, CLDN10, MYLK, MAL, ZDHHC8BP, IMPA2, CELA3B, ACR, PPP2R2D, TRIM62, FAM117A, RARS1, OPHN1, AIF1, NBN, GALT, SELL, ODAM, DEFA5, ATP6V1B1, CYB5R1,
CSF2RB, LZTS3, NRIP1, RNF43, DDX11, PSMC2, SACK1E, UBE2O, FHIT, CSH1, NPR2, MAP3K1, TIMM22, CSF2RA, ADRA2A, SLC22A14, ESF1, RDH5, NME8, CTRC, OLFM4, UQCRB, CXCR6, ST8SIA4, ZNF552,
ARIH1, GPNMB, SAP18, ZNF528, NSUN5, CCR2, PLCL1, TFCP2, COPZ1, VWF, NUP107, TCF7L2, USP15, JCAD, RAP1B, GNRHR, LOC283683, PCYT1B, DRD2, PFKFB2, VAMP3, FGFR4, TRPM8

Decreased expression (269):
UGDH, MAPK13, POLG2, APBB2, SNX11, CHN1, SSTR2, NUSAP1, SMIM14, LRP2BP, CPLANE1, GPR87, KYAT1, TUBGCP4, PRMT8, EDEM1, B3GALNT1, PFKL, FBXO41, RND3, GPM6A, ZNF804A, METTL8, TMSB10, ZNF589,
SLC9A7, HS3ST3A1, GMIP, DIO2, DCLRE1C, TMEM14A, TPBG, PLAAT2, KIF21B, SREK1IP1, ARAP2, GLRB, IKZF1, GCLC, SLIT2, CD5L, QPCTL, RASSF1, CD8A, PCDHB6, MYT1L, LUZP2, FETUB, NSG2, DHTKD1,
PRELID3A, CEP170, TRAPPC10, CD72, RRM2, DOCK3, RRH, CHD1L, FKBPL, SERPINB13, EML1, NUDT3, FGFBP1, SLC66A1, MST1R, ORM1, PBX2P1, PRDM9, FXYD3, SIRPG, RALGPS2, PCDH9, CSPG5, EMP1, TCP11L1,
ERO1A, DMRT1, CSNK1A1, TNFSF4, TSFM, COL4A6, ENSA, MCTP2, MTHFD2L, IDI2-AS1, NSD2, NDUFS2, NME7, MSI1, DCAF13, ADCY3, BBS7, NSDHL, NOX3, COL4A5, TRMT2B, MCF2, RAB6B, ADRB3, CETN1,
PTHLH, PCNX2, RAB28, NDUFAF7, PHACTR4, CCDC181, FAIM2, EPHA3, HOOK1, F8, FGB, SCAND2P, MN1, ODAD2, OIP5, CXCR5, CABYR, SPIB, ZKSCAN3, CDKL3, DOCK5, PHAF1, ACOX3, LGI1, MAP2,
TMEM87A, HMGN5, MTAP, HAMP, HSF2BP, USP6NL, PZP, PNMT, PLEKHA2, KIF20A, PHACTR2, PRG3, RFXANK, CDK14, LINC00623, STX10, ZNF165, SLC13A4, PEX2, LOC100130331, DYNC2H1, IRF9, PDCL, STAMBPL1, TUBGCP5,
DZANK1, OSGEPL1, ELP6, METTL2B, SERHL2, RNF5, ALDH18A1, CIITA, TAPT1, KIAA1549L, MRPL36, FGG, PLA2G12A, SERPINB2, FCN2, SLC22A4, GLTP, PTPRR, CHST1, RNF41, RPL39, PHC3, RBM34, QDPR, CHEK1,
EXOG, SHOX, ARHGEF9, TEX13B, TPRA1, PKIA, SULT1E1, AP1AR, CENPI, EPM2A, SKI, CRISP2, HAL, MAT2B, RHOD, CXCL13, TSPY1, CEP152, P4HA1, INKA2, PCDH7, SEC61A2, LPAL2, PPP4R3B, YIF1B,
RRAGB, PCDHB13, SUV39H2, TPD52L2, IL12A, CD8B, GAPVD1, RGS20, ABCA1, KLHL12, MSTN, LIMD1, HLA-DOA, NKX6-1, DSN1, KPLCE, SH3BGRL, ARF4, DNPH1, PCDHA5, IKZF3, MEX3C, EIF5, TIMM50, NSUN6,
RGS7, ATAD5, MED18, OPTN, SNX17, SH3YL1, GPATCH8, EIF2S3, LRRN3, QRICH1, SPATS2L, TRAF3, RFX3, ZNF271P, CAMKMT, SLC14A2, C11orf16, QRSL1, OCRL, ZNF532, UBE3A, ADAM3A, ZNF286A, ZNF391, TUSC2,
ECEL1, TBC1D5, AKAP8, TCP10L, LYPLA2, HES2, IFIH1, TP53TG1, RPA4, SRD5A1, ACRV1, ITGB1, SYTL2, FGA, PAX5, GLI2, USP34, FGF2, ESM1
